# K562 BOSUTINIB 10NM 24H

Organism: Homo sapiens
Source: Enrichr library Sciplex Drug Perturbation Signatures 2025
Set type: genes differentially expressed after treatment with a drug or compound
Resource: https://jaspar.elixir.no/

Up-regulated or higher (498):
BSG, ARID1A, ELF2, UBR4, OXR1, CDK17, PHLDB3, WWOX, RPL35, TRMT1L, PHKB, TNRC6A, PPP2R5C, SCLT1, DENND1B, SSH1, MICU1, DAPP1, CPOX, PARP4, NCOA1, CLTCL1, JMY, LRCH3, NFIA,
MAPRE2, RCOR1, RPLP2, CERT1, GYPE, TMEM245, ELOVL6, ABHD5, FBXL17, HERC2, LIN54, THOC2, EIF3A, ARRB1, MGST3, LBR, LARS1, DIP2A, BTBD2, GNAQ, CDC25C, RNF138, RHD, PUM2, NCKAP1L,
SLC38A7, ZNF652, UBL4A, FBXO42, FLOT2, DRC8, KDM2B, GPBP1, QTMAN, HERC4, ABHD3, PAPOLA, AKAP9, MRTFB, MEF2A, TFDP2, ATXN7L1, MYO18B, PPP1R9B, IGSF1, ZNF846, SLC2A1, RERE, VPS13D, MUSK,
JARID2, DNAH14, TANGO2, ACTR3C, RPL37A, CREBBP, ZC3HAV1, RPS27, SNX29, BRD10, DENND4A, LTBP1, RNF115, RHCE, RPL32, UBXN2A, SPTA1, EMP3, MINDY2, ZSCAN5A, TMEM135, CPED1, RPL36, CDC45, CHCHD3,
PHF14, PTPRJ, PITRM1, ANKRD10, XIAP, SNX6, CAPZA2, CAMKMT, TLK1, ARHGAP11B, DAGLB, TMEM14C, MRPL13, MYO1D, RPS6, HOMER2, MTMR10, NPRL3, JUP, RPS23, MANBA, SNX9, BPTF, GMPR, ZNF83,
TMEM260, ROBO2, TAOK3, CLCN3, PCDH9, FOXO3, APPL2, MGST1, PEAK1, RPS8, YIPF4, GOPC, BOD1L1, EIF2AK3, RPL23A, ST3GAL3, FAM234A, WDTC1, ASH2L, NEK1, KMT2A, PRIM1, SEC31A, LRBA, CDC42BPA,
PIP4K2A, EHBP1, RTN4, LIMD1, SYCP2L, IRF2BP2, ZFPM2, NPL, NIPAL3, FYN, ST3GAL2, KAT2B, NFATC2, RPLP0, NDUFS5, LTO1, OFD1, KDM7A, DSTYK, RPL27A, FLNC, HIP1, FAM13B, CRPPA, ARFGEF2,
USP24, GPR176, TYW1B, STAG2, TFR2, HP1BP3, TTC3, HLTF, KLHL22, FAM20B, MPHOSPH9, NSMCE2, TENM1, NUP214, ABCA8, CLASP1, TPGS2, VSIR, BCAS3, ACSM3, PBX1, DCBLD2, TBC1D5, TMEM131L, EPB41,
PPP1R12A, ZER1, ALAS2, ZNF609, FLOT1, SFTPA2, MMP12, STAM, FOXK1, IMMP1L, SPPL3, PIEZO1, EEF2K, GALNT1, ST8SIA6, EGFL8, PRKCSH, TRIM24, KEL, SPAST, PI4KA, SLC30A10, DOCK8, ROCK1, ABL1,
SUMF1, TRA2A, MTHFR, ATF7IP2, GAPVD1, STRBP, FER, HBA1, RPS17, AGAP1, REPS1, VPS13B, CYP20A1, CREB3L2, RPS18, MYH10, MAP3K4, CTSB, RNF182, RNF24, CMC4, C1GALT1, UBR3, PAN3, PLEC,
MTR, TESC, PLA2G12A, HIPK2, IQGAP2, LMO2, CTNNB1, SMIM14, PRKN, SLC22A4, CR1L, HBG2, PPM1H, PHKA2, SLC2A13, MYL4, FBXL20, RPL12, PPP3CB, MDK, FOXP1, SRSF4, TNRC6B, HIPK3, ANO10,
DSCAM, EPRS1, TOR1AIP2, ACYP2, P4HA1, CDK19, GALNT6, TXNDC9, TMEM63A, CUL5, DNASE2, EPC1, SREBF2, RPL18, R3HDM2, RFX7, OTUD5, PPP4R3A, NAPEPLD, MYDGF, SRSF11, CA8, PIGN, DAAM1, FAXDC2,
CMTR1, IL1R1, PTH2R, ZNF100, USP33, RAPGEF2, GALNT5, NPAT, TLE5, ZCCHC14, MED13, EVI5, FCHSD2, LRRFIP2, LRRC7, SCFD1, MCF2L2, HBZ, CFAP20DC, SLC22A23, RNFT2, VWDE, CDYL, MON2, PHIP,
STAT5B, RSRP1, UBN2, CENPT, TCAIM, LRP5, ANXA4, NDUFB6, CDC27, BLVRB, KLF3, CNST, LPCAT3, TRIM38, TBK1, ATP2B4, LONP2, EXOC1, NCOA2, TMEM263, ABHD2, PCDHB16, FAM184A, NIPA1, RPS21,
ATP11B, HERC1, WASF2, RPL3, APPBP2, BMPR2, SLC44A5, SLC7A11, TRIM56, BICRAL, GLG1, SIPA1L3, ASCC1, SEMA4B, PMEPA1, TFRC, SCD, CHD1L, HNRNPA1, DAG1, PDE3B, IREB2, RNF170, RNF215, CLHC1,
RPS3, BCL2L13, SNAP29, ASAP1, ABHD18, SPATS2, RPS6KC1, RREB1, USP3, PIAS2, HBE1, ZNF611, SEC24B, SMYD4, CMBL, DHCR7, ADD2, GAB3, RPLP1, ATXN2, SERP1, FYB1, ACSS2, SPPL2A, CFDP1,
EIF2AK1, TMOD1, HBA2, GOSR1, HAGH, INPP5B, BRCA1, SPTLC2, ABCB7, LARP1, PHF21A, KANSL1, MPG, STIM1, EXPH5, PNISR, ATXN2L, CWC27, TLN1, POU6F2, GABPB2, GPC5, SMG6, ZYG11B, MPHOSPH8,
CTSD, KIDINS220, RORA, NCOA6, DCAF5, MFSD2B, DCAF6, CCND3, VPS41, VCL, TNFAIP8, CBFA2T2, NUCB2, HECTD4, HIC2, ZNF292, ACVR1, LMNA, NBAS, HLCS, COX4I1, NSUN6, FADS2, FAM117A, PPP1R21,
RPS19, TTC28, PRR11, COXFA4, ACD, GALNT10, UBE2H, PRR14L, NEBL, JAK2, GLB1, OSBPL6, COG4, DARS1, DNAJC1, RABGAP1L, EXOC4, WDR70, KDM6A, RHAG, FHIT, NDUFAF1, ACSL3, SLC25A37, ICAM4,
HBG1, SEL1L3, BCR, AGO2, NCKAP1, OGA, RPS11, SECISBP2L, RELN, FBXO9, HMBS, PRIM2, BCAP29, ZDHHC14, AHCYL2, PRKAR2B, FNIP1, CPQ, ATAD2, CLSTN1, FTL, SPECC1, MKRN1

Down-regulated or lower (500):
ACACA, ACAP2, ACBD6, ACLY, ACTN4, ADAMTS3, ADCY7, ADCY8, ADGRB3, ADGRE5, ADGRV1, ADIPOR2, ADPGK, AFF1, AFF4, AFG2A, AGO3, AIG1, AK1, ALDH1A2, ANAPC1, ANGPT1, ANK1, ANK3, ANKRD17,
ANTXR2, ARFGEF1, ARHGAP12, ARHGAP21, ARHGAP6, ARID4B, ARL15, ASPH, ATG7, ATL2, ATP1A4, ATP2A2, ATP2B1, ATP5F1B, BACH2, BCL2L1, BIRC6, BLM, BLTP2, BMP2K, BRAF, BRI3BP, BRIP1, BST2, CABIN1,
CASK, CASS4, CAVIN1, CCAR1, CCDC88A, CCNY, CCSER2, CCT3, CDC123, CDC14A, CDC73, CDCP1, CDK8, CELF2, CENPP, CEP85, CEP85L, CERS6, CHD4, CHD9, CHML, CLASP2, CLIC4, CLINT1, CLIP2,
CMIP, CMSS1, CNKSR3, CNOT10, CNOT4, CNTNAP2, COG5, COG7, COMT, COP1, COPB2, COPS2, CRADD, CSE1L, CTNNA1, CTSC, CYRIB, DCHS2, DDB1, DDOST, DDX10, DDX50, DDX56, DHX15, DIAPH1,
DIP2B, DLG1, DLGAP3, DNAJC11, DNAJC8, DNMT1, DOCK11, DOCK9, DPP8, DTNBP1, DYNC2I1, E2F3, ECPAS, EIF2B3, EIF3H, EIF3I, EIF3M, EIF4EBP2, EIF4G1, EIF5B, ELOVL5, EML4, ENO1, ENOSF1, ENSA,
EP400, EPC2, ERC1, ERI1, ESF1, ESRRA, ESRRB, ETF1, ETV6, EVL, EXOC6, EYA3, FAF1, FAM13A, FAM168A, FAM168B, FANCA, FARP2, FARSA, FBXL18, FBXW7, FGF13, FNBP1, FNDC3B, GABRG3,
GAK, GAN, GAPDH, GART, GBE1, GDI2, GGA2, GGT7, GLS2, GLUL, GMDS, GNB1, GON4L, GPATCH4, GRAP2, GSE1, GTF2E2, GTF2H1, GTF2IRD1, H2BC11, HADHB, HAT1, HM13, HMGA1, HNRNPF,
HNRNPU, HNRNPUL1, HOMER1, HPCAL1, HSP90AA1, HSP90AB1, HSP90B1, HSPA9, IARS1, IDE, IGF2BP2, IGF2R, IMMP2L, IMMT, INTS10, INTS6, INTS9, IPO11, IPO7, IQGAP1, ITCH, ITGA5, JAK1, KAT6A, KCNQ5,
KHDC4, KIF11, KIF20B, KIF2A, KLHDC10, KLHL18, KRT8, LAPTM4B, LDHA, LDLR, LETMD1, LIN28B, LMTK2, LNPK, LRIF1, LRP12, LRP8, LRPPRC, LRRC61, LRRC8B, LSG1, LYPLA1, MACF1, MACO1, MACROH2A1,
MAML2, MAP3K14, MAP4, MAP4K3, MAP4K4, MAP7, MAPK1, MAPKAP1, MARK2, MBNL1, MBOAT7, MCU, MDN1, MEF2C, MESD, MFSD12, MGA, MKI67, MMS19, MOB3B, MRPS18B, MRPS27, MSI2, MSN, MTG2,
MTHFD1L, MVD, MYB, NAA25, NAA50, NAP1L1, NCAM2, NCBP1, NCLN, NCOA3, NDUFAF2, NFAT5, NFATC3, NHP2, NLK, NLN, NMU, NOP58, NPM1, NR2F2, NR6A1, NRDC, NRF1, NSUN4, NUCB1,
NUFIP2, NUP155, NUP98, OCIAD1, ODF2, OGDH, OLA1, OPA3, OSBPL8, OXNAD1, P2RX1, PAICS, PAIP2, PARD3, PARP1, PBK, PDCD11, PDE4DIP, PDE8A, PDIA3, PDLIM5, PDSS2, PHTF2, PIBF1, PICALM,
PIK3CB, PIP5K1C, PKN2, PKP4, PLCL1, PLEKHM2, PNPT1, POLR3G, POT1, PPARGC1B, PPIB, PPIP5K2, PPM1E, PPM1G, PPP4R1, PRKCA, PRKCB, PRKCI, PRKDC, PRPF38B, PRPF40A, PRR16, PRRC2B, PRRC2C, PSMA5,
PSMB1, PSMD1, PSMD5, PSME4, PTP4A2, PTPN2, PTPN7, PUS7, QKI, R3HDM1, RAB11FIP1, RAB28, RABEPK, RABGAP1, RAI1, RBBP8, RBM14-RBM4, RBM15, RBMX, RCC1, RCC2, REV3L, RHBDD2, RHOH, RLF,
RNF169, RNF216, RNF4, RO60, RPL7L1, RPRD1A, RRAS2, RRP15, RUNX1, SACK1A, SACS, SAMD4A, SAMSN1, SBNO1, SCFD2, SCG3, SCN9A, SDHB, SEC24D, SELENOI, SENP6, SEPTIN9, SERBP1, SERPINB9, SETX,
SF3A3, SFMBT2, SH2B3, SINHCAF, SIPA1L1, SLA2, SLC20A1, SLC20A2, SLC25A13, SLC2A3, SLC35D4, SLC38A1, SLC38A9, SLC3A2, SLC5A3, SLC6A6, SLC7A5, SLF2, SLMAP, SMAP2, SMG7, SMYD3, SND1, SORCS1, SORT1,
SOS1, SPRED1, SPRED2, SPTBN1, SRGN, SRPK1, SRRM2, SSH2, ST6GAL1, STAT5A, STIP1, STK40, STON2, STT3B, STXBP5, SUCLG2, SUCO, SUGP2, SUN1, SUSD6, SYMPK, SZRD1, TAF2, TAF4B, TASOR2,
TBL1XR1, TCF12, TENT2, TET3, TGFB1, THRAP3, THRB, TIMM17A, TIMP1, TMED10, TMEM116, TMEM181, TMEM209, TMEM273, TNFRSF10A, TNFRSF10B, TNIK, TNPO2, TPR, TRAP1, TRAPPC10, TRIM33, TRIM44, TRRAP, TSC22D2,
TTC7B, TUBA1B, TUBA1C, TYW1, UBA2, UBAC1, UBAC2, UBAP2, UBE2G2, UBE2I, UBE2K, UBE2L3, UBE3D, UBP1, UEVLD, URB1, USP6NL, UTP20, VAPA, VASP, VCP, VDAC2, VEZT, VKORC1L1, VMP1,
VPS35L, VTI1A, WAPL, WARS1, WDR36, XPO1, XPO5, XRCC5, XRN2, YARS1, YES1, YWHAG, ZCCHC10, ZCCHC8, ZDHHC9, ZMYND8, ZNF398, ZNF445, ZNF562, ZNF789, ZNHIT6, ZNRF3, ZRANB3, ZYG11A, ZYX
